Organism: Homo sapiens
Source: Harmonizome dataset Tahoe Therapeutics Tahoe 100M Perturbation Atlas
Set type: drug perturbation
Association: gene-drug perturbation associations by differential expression of gene following drug perturbation
Measurement: gene expression by RNA-seq

Increased expression (100):
NAMPT, SQSTM1, PTGS2, CXCL8, CENPF, HIF1A, GBE1, NPM1, MAP4K4, SOD2, TXNRD1, AHR, FNDC3B, CANX, SPTBN1, CD109, MKI67, APP, HSP90AB1, RBPJ, FAM13A, SUCO, ZFAND3, MYH9, HSPA5,
SPAG9, TOP2A, RTN4, ZNF292, GPC6, ERO1A, NUP58, YWHAZ, SCD, PGK1, WAC, QKI, ANXA5, UBA6, UBR5, RAB8B, ANLN, RAB18, PLOD2, FTH1, ADAM17, CLTC, CDC73, FAT1, RNF145,
PABPC1, UBC, IRAK3, NEK7, ENO1, NAV2, RAD21, GOLGA4, EYA1, ECT2, EPS8, ACSL3, FBXO32, EEF1A1, HNRNPA1, TENT2, TMEM156, SNX9, PTK2, YAP1, TPM3, KMT2C, YME1L1, FXR1, COPA,
PLIN2, RHEB, INSIG1, TM9SF3, FOSL1, NCKAP1, ARHGEF12, SEPTIN7, INSIG2, HELZ, SMG7, MARCHF6, ARRDC3, ELL2, DIAPH3, ANKRD11, MIS18BP1, XPO1, CARD16, PPP2R2A, HSP90AA1, HDGF, UBE2E1, EZR, CTNNA1

Decreased expression (100):
- FN1 (fibronectin 1)
- NRG1 (neuregulin 1)
- GAPDH (glyceraldehyde-3-phosphate dehydrogenase)
- CYP1B1 (cytochrome P450 family 1 subfamily B member 1)
- HMGA2 (high mobility group AT-hook 2)
- VCL (vinculin)
- EXT1 (exostosin glycosyltransferase 1)
- TMSB10 (thymosin beta 10)
- EFNA5 (ephrin A5)
- GLIS3 (GLIS family zinc finger 3)
- MT2A (metallothionein 2A)
- CDH11 (cadherin 11)
- ZSWIM6 (zinc finger SWIM-type containing 6)
- INTS6 (integrator complex subunit 6)
- NTN4 (netrin 4)
- PALLD (palladin, cytoskeletal associated protein)
- KCNQ5 (potassium voltage-gated channel subfamily Q member 5)
- AEBP2 (AE binding protein 2)
- HLA-B (major histocompatibility complex, class I, B)
- RAI14 (retinoic acid induced 14)
- ASPH (aspartate beta-hydroxylase)
- CD55 (CD55 molecule (Cromer blood group))
- IFI27 (interferon alpha inducible protein 27)
- SYT1 (synaptotagmin 1)
- LOC102724023 (glutamine amidotransferase class 1 domain containing 3B)
- SOX4 (SRY-box transcription factor 4)
- FTL (ferritin light chain)
- EGR1 (early growth response 1)
- PTMA (prothymosin alpha)
- AHRR (aryl hydrocarbon receptor repressor)
- IFI16 (interferon gamma inducible protein 16)
- LOXL2 (lysyl oxidase like 2)
- NCOA7 (nuclear receptor coactivator 7)
- PLCB1 (phospholipase C beta 1)
- FHL2 (four and a half LIM domains 2)
- WSB1 (WD repeat and SOCS box containing 1)
- SPDYA (speedy/RINGO cell cycle regulator family member A)
- KCNMA1 (potassium calcium-activated channel subfamily M alpha 1)
- ITGA1 (integrin subunit alpha 1)
- S100A6 (S100 calcium binding protein A6)
- RASAL2 (RAS protein activator like 2)
- PDLIM5 (PDZ and LIM domain 5)
- IFI6 (interferon alpha inducible protein 6)
- LIMCH1 (LIM and calponin homology domains 1)
- HERC4 (HECT and RLD domain containing E3 ubiquitin protein ligase 4)
- NXN (nucleoredoxin)
- MBD5 (methyl-CpG binding domain protein 5)
- TNS3 (tensin 3)
- DNAH5 (dynein axonemal heavy chain 5)
- MRPS6 (mitochondrial ribosomal protein S6)
- NDRG1 (N-myc downstream regulated 1)
- RABGEF1 (RAB guanine nucleotide exchange factor 1)
- SLC5A3 (solute carrier family 5 member 3)
- RPL37A (ribosomal protein L37a)
- KSR1 (kinase suppressor of ras 1)
- RIGI (RNA sensor RIG-I)
- TSC22D1 (TSC22 domain family member 1)
- TGFB1 (transforming growth factor beta 1)
- ITGA3 (integrin subunit alpha 3)
- SEPTIN9 (septin 9)
- TUFT1 (tuftelin 1)
- SHB (SH2 domain containing adaptor protein B)
- TSHZ2 (teashirt zinc finger homeobox 2)
- PHLDA1 (pleckstrin homology like domain family A member 1)
- OSMR (oncostatin M receptor)
- RNF213 (ring finger protein 213)
- POLR2A (RNA polymerase II subunit A)
- RPL35A (ribosomal protein L35a)
- ARIH1 (ariadne RBR E3 ubiquitin protein ligase 1)
- IGFBP3 (insulin like growth factor binding protein 3)
- PRKCA (protein kinase C alpha)
- VCAN (versican)
- HLA-A (major histocompatibility complex, class I, A)
- NAV1 (neuron navigator 1)
- TNNC1 (troponin C1, slow skeletal and cardiac type)
- RAB31 (RAB31, member RAS oncogene family)
- AOPEP (aminopeptidase O (putative))
- CLIP2 (CAP-Gly domain containing linker protein 2)
- MX2 (MX dynamin like GTPase 2)
- TGFA (transforming growth factor alpha)
- NHS (NHS actin remodeling regulator)
- ACTG1 (actin gamma 1)
- CHST15 (carbohydrate sulfotransferase 15)
- ECE1 (endothelin converting enzyme 1)
- ABR (ABR activator of RhoGEF and GTPase)
- PITPNC1 (phosphatidylinositol transfer protein cytoplasmic 1)
- CRK (CRK proto-oncogene, adaptor protein)
- MAML2 (mastermind like transcriptional coactivator 2)
- HNRNPH1 (heterogeneous nuclear ribonucleoprotein H1)
- RPS19 (ribosomal protein S19)
- PDE4D (phosphodiesterase 4D)
- ERN1 (endoplasmic reticulum to nucleus signaling 1)
- CCDC138 (coiled-coil domain containing 138)
- NR3C1 (nuclear receptor subfamily 3 group C member 1)
- EPN2 (epsin 2)
- SLC25A37 (solute carrier family 25 member 37)
- ZC3HAV1 (zinc finger CCCH-type containing, antiviral 1)
- LRRC23 (leucine rich repeat containing 23)
- TPT1 (tumor protein, translationally-controlled 1)
- ATP1B1 (ATPase Na+/K+ transporting subunit beta 1)

Gene list: Penfluridol_SW 900
Penfluridol perturbation in SW 900 cell line (Tahoe Therapeutics)
